Organism: Homo sapiens
Source: Harmonizome dataset LINCS L1000 CMAP CRISPR Knockout Consensus Signatures
Set type: gene perturbation
Association: gene-gene associations by differential expression of gene A following perturbation of gene B
Measurement: gene expression by L1000 assay

Increased expression (249):
AQP1, CXCL14, CFH, CASP10, TM9SF3, CLU, FABP4, NTRK2, RGS5, THBS2, TFPI, ADD3, DKK1, CXCL12, GSTM3, ACKR3, ALCAM, OXTR, ADIRF, CFI, ABCA8, COL14A1, NDNF, ID1, PELI1,
HEY1, AKR1C3, KCNJ16, FGFR1, LYZ, HMGN3, SCRG1, VWF, CASP2, FHL1, TMT1A, PIP, FBLN5, BICC1, L1CAM, BGN, TPBG, DNAJA3, HBB, EIF5A, FEZ1, ELN, NLGN4X, SCGB2A1, FGFR3,
SEC14L1, DLK1, MECOM, PDCD4, SELENOP, GAPDH, TUBB2B, ELK3, FRZB, QPRT, MAGEA3, CLEC3B, ITIH5, BDH2, UGT2B28, SCGB2A2, NID1, CHST15, MT1E, IL1R1, HMGCS2, CLINT1, DYNLL1, LCP1, PODXL,
STK10, DPYSL3, MT1F, NNMT, APOLD1, MGLL, GATM, SEMA5A, HSPA1A, IFI27, JCHAIN, MAP7, VPS35, POLR2D, CRYAB, PLIN2, MN1, MT1M, SLC39A8, GNAS, ALDH1A1, GRK5, DCN, PHLDA1, ELF5,
PDZK1, ANO1, MFAP5, HSPA8, BMP6, AREG, PLPBP, GPC3, LMCD1, EIF4EBP1, RAB21, EEF1A2, ID4, FZD6, DHRS2, ARID4A, BHLHE41, C7, RCAN2, GPX3, HSPA6, KRT18, PTGIS, TSPAN13, ALDH18A1,
THBS4, AKR1C1, HTRA1, CD93, SCGB1D2, CX3CL1, SERPINA1, ADGRG6, F3, HOXD1, ANXA1, LMBRD1, CYBA, SFPQ, PFKFB3, EDN3, ADCY3, ENPP1, CLIC5, PRDX2, CPT1A, NPY1R, SPARCL1, PTPRN2, FXYD5,
AKAP12, ZNF652, MAGEA12, PPARG, PIP4K2C, CPE, EPCAM, ABHD3, KRT14, MYH11, HOPX, GALNT6, CLIC2, ADAMTS1, ITGBL1, IGF1, ADM, GNG11, SERPINA6, SEMA3G, DUSP11, SELE, TMEM204, ADCY9, MSN,
STATH, SLC2A10, SYNPO, SGCE, PDGFRA, GPX2, PRR4, TGFBR3, GOLT1B, CD36, RNASET2, SORL1, JAM2, CASP8, NES, BUD23, LRRC17, EMCN, TAGLN, CYTIP, HSPB8, CTSK, RAB29, SSPN, KRT17,
KRT7, CLDN10, TCTN3, TPPP3, HEY2, ADH1B, LUM, SEPTIN2, FMO2, APLNR, ACKR1, SGK1, CGA, SERPINA5, COL9A3, PLLP, CLDN5, DNAJC1, MAOB, HNRNPU, DMD, CADM1, GOLGA8H, ADGRL4, LPIN1,
SOD3, JAM3, PDGFD, MCAM, SPARC, ELF1, DDIT4, PLXND1, CYP2J2, FCN3, DAPP1, CHEK2, KRCC1, NCALD, PLEKHM1, SEC31A, NBR1, MT1HL1, ISYNA1, TMEM243, HSD17B2, ATF3, SHMT1, TWIST1

Decreased expression (249):
MRPS16, CHP1, S100A9, LCN2, RPS4Y1, DNMT3A, PRKCB, CTSH, CXCL1, IRS2, MMP9, BASP1, ENC1, TMEM158, SERPINB2, S100A8, CXCL13, KCNN2, WT1, YBX3, MS4A3, LRIG1, CHI3L1, TGM2, NPY,
TIMM22, PCP4, MMP12, CCL20, GJA1, DNAJC9, QPCT, MYB, TCL1A, CNN3, GABBR1, CLEC11A, RUBCNL, ALOX5AP, S100A12, RNF167, FCN1, ITGAM, FCER1G, VEGFA, CXCL8, ACTN1, NPC2, CST7, MLPH,
TPST2, PTGER3, ACP3, BIK, ENO2, KDM5D, KLK3, RSRC1, GZMK, CHKB, PRKCA, LYST, CCNB1, HP, TM7SF2, CA11, TRIB2, ELOVL5, ZSWIM8, TOPORS, STEAP1, DDX3Y, PI3, RAB38, IPO13,
POU2AF1, EIF1AY, SERPINB4, EPHB2, SATB2, AKR7A2, PRKAR2B, MNDA, LCK, H1-2, SCPEP1, TREM1, BTG1, KLK2, PPP3CB, PHACTR1, CD3D, LGALS2, AZU1, CXCL3, SCD, HAL, TOX3, NVL, GZMA,
RAPSN, GPX1, CEACAM8, TLK2, MAFB, CITED2, PLOD2, UBL3, CXCL9, ABCA1, MMP8, FZD5, S100A14, HDHD5, SRC, POLR1D, SGMS1, PAX5, WASF1, PCNX4, RNASE2, RIMS3, NBL1, HLA-DMB, STX1A,
PPP4R3A, TFAM, PLK2, REG1A, RNF130, MMP14, HMGB3, GSTA4, CRABP2, CCL5, CD2, P4HA1, BCHE, CYP24A1, RHOB, RNASE3, TMC5, APOBEC3G, UBE2D1, CD19, SDHAF3, FGB, SLC7A7, IL2RB, GLI3,
COLEC12, FGG, MMP11, USP18, LRRC8B, ARG1, CD79A, LGR5, BPI, FOSL2, KRT81, NCF1C, MAOA, PLBD1, CHST2, ALDH2, GZMH, SLC22A3, KLK6, PMEL, NEO1, PSD3, IRF8, ATP2B4, TYR,
CDA, ADAM10, PAEP, CD81, PLAAT4, SERPINF1, DEFA4, CNTN1, LILRA2, POLR2L, SLC1A3, FYB1, IGSF6, PHLDA2, ALDH3A2, TP53I11, ANXA3, SLC25A14, SNCA, TSPOAP1, ZNF692, BACH2, HPSE, YWHAH, CCDC88A,
VCPKMT, TZMP1, GADD45G, H2BC9, TOMM22, GOLM1, S100P, IL17RA, CST6, UBE3C, JMJD6, CACNA1A, ABCC4, SHISAL1, ROGDI, AKR1B1, SLC3A1, NKG7, APMAP, CCNB1IP1, SLC24A3, LETMD1, TRPM4, HNMT, PRTN3,
TRPV6, DEGS1, GSR, TMEM126B, XAF1, KLK11, PRG2, ADAMDEC1, RAMP1, PRUNE2, SCO2, LGR4, STK26, DMXL2, FADS1, TBL1X, SERPINI1, LEF1, CDHR1, AMMECR1, MICALL1, MS4A1, PLEKHG3, CTSG

Gene list: ZBTB7B
zinc finger and BTB domain containing 7B. This gene encodes a zinc finger-containing transcription factor that acts as a key regulator of lineage commitment of immature T-cell precursors. It is necessary and sufficient for commitment of CD4 lineage, while its absence causes CD8 commitment. It also functions as a transcriptional repressor of type I collagen genes. Alternatively spliced transcript variants have been found for this gene. [provided by RefSeq, Jan 2012] (NCBI Entrez Gene Database, 51043)
Link: https://ncbi.nlm.nih.gov/gene/51043
